RALGPS2
Homo sapiens, Harmonizome dataset CM4AI KOLF21J CRISPRi Gene Perturbation Atlas

Ral GEF with PH domain and SH3 binding motif 2.  (NCBI Entrez Gene Database, 55103)

Set type: gene perturbation
Association: gene-gene perturbation associations by differential expression of gene A following perturbation of gene B
Measurement: gene expression by RNA-seq

Increased expression (296):
NTRK2, HCRTR1, TNFRSF6B, DNASE1L2, EPPIN, SOX10, SERPINE1, NOD2, RASSF10, PTAFR, FAM131A, CDKN2D, TMEM171, GJB3, GJB1, LRRC55, SLC16A11, TMEM120B, TSSK4, NDRG1, TMPRSS11D, PLEKHG7, INHBC, P3H4, NFE2L1,
ALB, MYO7A, RAE1, ADAMTS9, MPEG1, LRRTM2, BTN1A1, SPAM1, HBA1, MTTP, PCDH9, RPL3L, TDRD1, FSCN2, RGPD4, TTLL9, CX3CR1, DRGX, LRRC61, SULT6B1, RAC2, TMC3, CYP27B1, HMX2, GYS2,
CTTNBP2, PTGER4, PDE7B, ARHGAP36, NPSR1, ADAM33, HSD3B7, SULT1A2, TUBB1, KCNMB1, MID2, TNIP3, SLC9C2, TNFAIP3, FGFR2, TPSD1, BSX, LDHC, CATSPERT, C2orf72, CAPN9, CNNM1, ZNF223, ADRB3, MYPN,
DOK2, SMTNL1, GPBP1L1, UGT2B4, HSH2D, C4orf50, SDR16C5, POU2F3, CNTN5, YIPF7, KY, STRIT1, KIF1C-AS1, IFT70B, H2BK1, INSYN1, GREP1, ITPRID1, ALKAL1, CFAP141, TEKTIP1, NTMT2, G6PC1, FHIP2B, DEPP1,
PHF24, PCDHGC3, VCX3A, GOLGA6L4, ACTA1, VSX2, CFAP99, SVEP1, THUMPD1, ACOT1, ACTL10, ELAVL4, CPNE5, LRTM3, DPF3, FAM153A, USH1G, ARHGDIB, CD79A, TMEM236, VCX3B, SASH3, BARX1, CLDN22, EXOC3L2,
TMEM179, GJD3, PLEKHD1, FAM186A, APOBEC4, ZAN, EID3, GDF10, BHLHA9, DPP10, ARHGDIG, TSNAXIP1, CPA4, HUS1B, RSPH10B, DRD2, APBB1IP, MUC16, ZCCHC12, PDZRN4, FBXL22, KLK5, TBX1, ABCB9, VSTM1,
IL9R, COL9A2, CD52, TCIRG1, ABTB1, KRTAP5-11, SUPT20HL1, CERS5, EFCAB9, GRK7, KCNS1, AQP6, HSPA1L, FAM163A, MAP3K19, CAMK2B, GOLGA6B, GOLGA6C, SLC52A1, SULT2A1, RBM24, PIP, TSPAN14, NAT2, RASA4,
HLA-G, GPR149, SERPINB7, PCDH20, MEPE, LMX1B, WNT4, TEX29, ZPBP, EVI2A, CFD, NLRP14, IGIP, EFCAB12, LY6G6D, ZNF750, PLD6, PDCD1LG2, KIFC2, PRPH2, TPTE2, NT5C1B, ADGRD2, FAT2, LYPD5,
SEL1L2, TMPPE, MYH7B, PFN4, RIBC1, CRTAM, GALNT5, TRAM1L1, GALNT15, TRPM1, RNF224, SSH2, PMCH, POTEJ, SLITRK1, ADGRF5, EPO, KCNH4, SLC28A1, FGF4, POPDC2, LHX1, FOXG1, DNAH1, NKPD1,
ANXA1, ADAM29, ADAM20, HIGD1C, SOST, NUTM2A, PRND, OR9Q1, LRRC36, DNAJB7, LRRC32, C17orf107, TTBK1, FBXO39, VAX2, PCDHGB1, RPA4, ITIH6, TMEM150B, ARHGEF25, MC5R, KRTAP5-2, ZNF804A, RAB3IL1, SPAG6,
MTSS1, COA3, PCP4L1, CMIP, COASY, NPIPA7, DCLK3, EMILIN1, FAM222A, NUBP1, CCNA2, MVB12A, RUFY1, ECEL1, ARHGEF33, CNNM3, RPUSD1, CCDC30, SH2D7, CD36, FBN2, TOB2, B3GALT1, GPRC5B, VPS37D,
MRTO4, C18orf54, POMT2, TMEM216, BIRC5, TMEM126B, TFB1M, CDC6, TET1, STK40, TIMM50, GRIP1, ZKSCAN5, TMEM8B, NSA2, ACER2, LRRC4B, PITPNM1, AKT3, TTC31, NEIL3

Decreased expression (112):
DACH1, NPB, ZNF563, FCGR2A, MAFG, GPRASP1, BOLA2B, ANXA4, ING4, AGBL2, UIMC1, MYT1, ADAMTSL4, PPEF1, NRBP2, NCK1, GALR1, ZEB2, RNF169, PPP1R9B, ASB18, ADGRE2, PNCK, SLC26A3, TXLNB,
SLC25A20, TMEM79, KCNIP4, ZNF285, NUDT17, HINT1, TMEM186, PHOX2A, ZNF524, INSL6, CSF1, CHP1, INPP4B, CSRNP1, RASL11A, CCKBR, SCARF2, ANAPC10, INTS14, HOOK3, JMJD7, APOB, RHPN1, SMIM29, ADAM11,
OPRK1, CASKIN1, NUTM1, HAL, JSRP1, GNRH1, RALGPS2, ZNHIT3, CLDN3, ZNF567, ARMCX1, HK1, NSMCE2, SLC25A5, CUL2, SERBP1, AXIN1, HMCES, MRPS6, ZNF621, CHMP3, ANKAR, ARHGAP10, PRTFDC1, ZMYM1,
BOC, BFSP1, VPS26C, XRCC4, ELOVL5, FAM171A1, PIR, SLC29A3, BUD23, SLC39A6, SPR, CRYL1, LTBP4, TMEM248, POM121, RADIL, ATP6V1C2, C7orf78, EIF1B, CLIC4, CIRBP, TMEM256, HEXIM1, LRRK1, TRIM37,
USP32, SLC12A2, MAP4K1, STC1, MAP3K3, HMGXB4, DIRAS1, MYZAP, ABI3BP, GLYCTK, PRKD3, TRMT9B
